Gene list: BRD-K90697690
Species: Homo sapiens
Database: Harmonizome dataset LINCS L1000 CMAP Chemical Perturbation Consensus Signatures
Set type: small molecule perturbation
Association: gene-small molecule associations by differential expression of gene following small molecule perturbation
Measurement: gene expression by L1000 assay

Increased expression (315):
GPATCH8, TRMT9B, NOTCH1, ABHD6, DPH5, WDTC1, GARRE1, ALPG, CBLN1, RAB4A, ZNF710, ZNF384, KIF20A, EDA, CYSLTR2, MSX1, METTL25B, H2BC15, DNAL4, ST6GALNAC2, HOXA11, HOXA10, SHOX, TJAP1, CACNG5,
MPL, LPAR3, NPY5R, OR1A1, FAT4, FGFR4, MAGI1, NOTCH4, CASP7, BMPR1B, TCP10L, HSPA8, GSTA3, LIN7A, ZIC3, PTPRS, ADRB3, CEMIP, IDH3B, ZFHX2, UNC5B, PEAK1, H1-10, SAMD14, CSNK1A1,
RPL35A, SRPK3, CD93, SNRPB, SLC16A3, YBX2, SLCO2A1, CXCR1, STARD8, MISP, EEF1A2, MYOD1, U2AF2, CASQ1, LRRC37A3, EIF3E, IMPA2, CSN3, NDUFAF1, CDIP1, ZHX2, DLX4, TMEM212, MIR124-1HG, MUTYH,
SOX11, RPH3AL, NPEPPS, AAMDC, CAV3, H3-3B, SECTM1, GAS1, DNAJC12, C1orf105, KSR1, SCGN, ALPK3, CD300C, TCF7, CNR2, NPPA, NPPB, AFF2, CACNA1S, SLC35G2, TRIM48, ARHGAP24, GMDS, PCNA,
NALF2, YBX1, UCP3, MUC5B, MYF6, PRR14, NDUFB4, ALCAM, APIP, CALCOCO1, EMP2, BCORL1, SELPLG, UTP3, SPTBN4, CHRM5, HLA-F, GP6, DNM3, RPS27L, PPP1R3A, TNK1, TMEM8B, NOSIP, EIF4B,
INO80B, FBXW12, NPY6RP, PCF11, PRLR, GDF5, RBM8A, YTHDF1, AURKC, PDHX, NSFL1C, TTC17, KCNK2, RPS9, CAVIN2, RBX1, LMCD1, KLC1, CD99, NDST4, RPL18, FOXI1, MADCAM1, GPX7, RAMP2,
ACTN2, MZF1, FRAS1, REC8, COLQ, MAGEA8, ZXDC, WASHC4, NPR2, TOX3, VEZF1, DKK2, KIR2DL1, FGF4, TAS2R4, UCKL1, ECHDC3, PF4, IQSEC3, SCN4A, SCGB2A1, ODAD2, CDC20, NMRK2, NKAIN1,
ADAM5, PRDM12, RRS1, PCBP1, GP1BA, SRC, TAP1, TRPC6, LSM5, AOC4P, UIMC1, PCNP, SELP, RPL41, BTBD3, H1-4, ARID3B, TBC1D15, C11orf16, FCGRT, PNMA2, SLC6A6, SPSB3, IAPP, PPIH,
ZIC4, USP49, PCMTD2, SLC47A1, CEACAM6, WAS, RHOBTB1, SRRM2, GCLM, VASH1, ITPA, JCAD, FLT1, TMSB15A, ID2, HEY2, TUBA1A, ARHGEF10L, SRGAP3, SLC6A8, CEP112, SEMA6B, SLC6A20, MRPS2, GP5,
CDH8, BTF3, BAIAP2L2, LMO7, ZNF143, POU4F2, DSCAM, TYW1, CYP26B1, NEB, HERC1, RPL15, REPS2, CTDP1, ATP5MC2, MATN1, P3H1, LZTR1, NELL1, HMGXB3, RPL7, RPL8, ELP4, MPST, SLCO3A1,
EPS8, TSPY1, UQCC1, LZTS3, CTRB2, DAB1, CNGB3, TBXAS1, RPL37, TRMT13, ACYP1, CEACAM5, DTX3, GPKOW, TUBB1, TLX1, TPPP3, ZNF286A, ALDH3A2, KDM7A, CPB1, STAT6, TARBP1, ADGRG2, NACA4P,
SMARCD3, TAS2R10, DEFA5, RBMX, RND2, PLIN2, GJA1, SCAF11, PCBP3, RGS11, KRTAP1-1, RHO, LILRA4, LIMD1, CLEC11A, CD36, HRC, STAT4, COX10, GABBR1, OSBPL2, SLCO1A2, PLCB4, CHPF2, CAST,
GPER1, AIPL1, KDSR, RAB3IL1, NEK9, EXOSC7, PPBP, CSNK1G2, H1-0, TFAP4, TMEM186, CROCCP3, SH3PXD2A, DCUN1D2, NSUN6

Decreased expression (277):
ITGB1BP1, CSRP1, PRPF4, IARS2, DNAJB1, EIF5, ACAA1, DENND1A, HDHD3, UGDH, HAUS6, ALAD, ECHS1, EDEM1, ARAP2, TCFL5, PPP4R2, NAA35, GPATCH2, TMEM268, TBP, SPOUT1, IL13RA2, BSPRY, CPEB1,
NUDCD3, GPC5, RNF17, NOL10, MCTP1, EPHX2, CAMK2G, CSF2, HPD, ADGRL3, PIK3CD, PON3, DUS4L, SUPV3L1, TRIM14, SHCBP1, CLEC2D, PFKFB3, SDC1, FAIM2, UMOD, SMG1, NANS, SOD3, B3GAT1,
ZNF14, GOLGA1, PHLDA3, CNGA1, LHX2, WNT2B, PCYOX1, E2F2, FBXW2, AK4, KCNV2, CD28, ZNF107, LZTS1, KNG1, ACAP1, PDCD1, FGF2, GOSR2, COL4A5, ATP11B, ZNF217, ZNF184, TNPO2, P2RY1,
SNHG20, C9orf78, TSPAN14, ZNF557, GAPVD1, IREB2, AURKA, CD40, SH2D1A, CHIT1, SIGLEC15, PDCL, EPB41L4B, CARM1, LRPPRC, DAP, CNN1, PREB, ITCH, PRDM10, DNAH17, KLHL12, AFF4, CIDEA, PDCD1LG2,
COLGALT1, ARHGAP11A, BRWD1, SMC5, HLA-DQA1, CHEK1, AKAP8, SRPK2, IRGQ, DERL1, MYO5A, SOX15, BZW1, MRPL4, TNPO1, PDZRN4, NKAPD1, SLC4A7, SKA1, PRKN, PSMB7, ATP6V1G1, QDPR, POLE3, PCSK1N,
UBE3B, MAGEC2, SESN1, CCP110, RBMS3, SLC44A1, GIP, GJB1, DMD, RHOF, SPIN1, TNFRSF9, WWC1, NFATC3, TRAF2, NCBP1, DAZL, TMF1, CROT, CORO2B, DNAJC2, MCM9, ENTPD5, BCAP29, DPT,
CSGALNACT1, GSTM5, PDCD2, CCNF, RGS20, TRPC2, MDH2, FOLR3, NAA40, MANEA, AZI2, HTRA1, RAB29, PARP8, HERC6, ULK4, CEP15, ARPC5L, CATSPERG, ADGRE1, TGOLN2, FGF1, TULP4, SRPRA, FBP1,
ORC2, ACO1, ICA1, SLC36A1, FUBP3, PCDHB3, TSKS, ATP6V0E2, ETS1, UTF1, DDX11, TPTE, PLG, ZNF23, CRYBG1, CAAP1, ANKRD36, BTD, TXNDC9, PSIP1, KIF17, PSMD5, NUP155, LOC100130331, NIP7,
ZNF331, ZNF140, BNC2, ARL8B, ISG20L2, ZHX3, ZFP30, GFOD2, NRIP1, STX17, WDR82, NR4A2, ITIH4, ADGRA3, PSAT1, HDDC2, ATP2B1, EPHB6, CSTF1, POP5, TECR, USP2, IGFBP6, KLKB1, TRAF1,
GUF1, DUSP2, SPTLC1, C1R, TNFAIP2, NBN, ORC5, CXCR5, PCDH7, COL9A2, HOXD1, SHH, SLC35F2, MGLL, SLC20A1, NCS1, POLR3G, TMX2, ZNF813, CORO2A, CACNG3, CAVIN1, INVS, FBLN5, PROM1,
RINT1, EIF2B1, SCARA3, CDC73, PPEF1, PAFAH2, SYNM, PSPH, PCDH9, IRX4, JUNB, PTTG2, GSDME, BLZF1, IL27RA, ADH1B, DSN1, TK1, ERAP2, MON1B, HAPLN2, ROR2, RBL1, CHRNA9, ZBTB43,
CAMP, SMC2
